Organism: Homo sapiens
Source: Harmonizome dataset CMAP Signatures of Differentially Expressed Genes for Small Molecules
Set type: small molecule perturbation
Association: gene-small molecule associations by differential expression of gene following small molecule perturbation
Measurement: gene expression by microarray

Increased expression (99):
- SPAG8 (sperm associated antigen 8)
- ZFP36L1 (ZFP36 like 1 zinc finger CCCH-type)
- SLCO2A1 (solute carrier organic anion transporter family member 2A1)
- POFUT1 (protein O-fucosyltransferase 1)
- GNG13 (G protein subunit gamma 13)
- LINC02249 (long independently transcribed non-coding RNA 2249)
- PTGIS (prostaglandin I2 synthase)
- MAPK7 (mitogen-activated protein kinase 7)
- HRH1 (histamine receptor H1)
- ERN1 (endoplasmic reticulum to nucleus signaling 1)
- LCOR (ligand dependent nuclear receptor corepressor)
- CLEC4E (C-type lectin domain family 4 member E)
- SLC30A3 (solute carrier family 30 member 3)
- ITGA2B (integrin subunit alpha 2b)
- ZNF862 (zinc finger protein 862)
- GSAP (gamma-secretase activating protein)
- CR1 (complement C3b/C4b receptor 1 (Knops blood group))
- KRT37 (keratin 37)
- BIN1 (bridging integrator 1)
- ITIH2 (inter-alpha-trypsin inhibitor heavy chain 2)
- CYP4F2 (cytochrome P450 family 4 subfamily F member 2)
- FCMR (Fc mu receptor)
- APBB2 (amyloid beta precursor protein binding family B member 2)
- PAX5 (paired box 5)
- RHBG (Rh family B glycoprotein)
- AMH (anti-Mullerian hormone)
- H2BC13 (H2B clustered histone 13)
- SLC7A8 (solute carrier family 7 member 8)
- MPPE1 (metallophosphoesterase 1)
- IGKV3-20 (immunoglobulin kappa variable 3-20)
- EML2 (EMAP like 2)
- P2RY4 (pyrimidinergic receptor P2Y4)
- TRA2A (transformer 2 alpha homolog)
- DLK2 (delta like non-canonical Notch ligand 2)
- GSTP1 (glutathione S-transferase pi 1)
- SELP (selectin P)
- BCO1 (beta-carotene oxygenase 1)
- LOXL3 (lysyl oxidase like 3)
- SYT2 (synaptotagmin 2)
- DOCK4 (dedicator of cytokinesis 4)
- HCG4 (HLA complex group 4)
- THAP9 (THAP domain containing 9)
- RUNX1 (RUNX family transcription factor 1)
- HOXA9 (homeobox A9)
- AKT3 (AKT serine/threonine kinase 3)
- HLA-DOA (major histocompatibility complex, class II, DO alpha)
- SFI1 (SFI1 centrin binding protein)
- NUP188 (nucleoporin 188)
- TNPO2 (transportin 2)
- KEL (Kell metallo-endopeptidase (Kell blood group))
- MADCAM1 (mucosal vascular addressin cell adhesion molecule 1)
- SPRR1B (small proline rich protein 1B)
- CFAP45 (cilia and flagella associated protein 45)
- HAAO (3-hydroxyanthranilate 3,4-dioxygenase)
- FHIT (fragile histidine triad diadenosine triphosphatase)
- S100A8 (S100 calcium binding protein A8)
- MAOA (monoamine oxidase A)
- SRSF5 (serine and arginine rich splicing factor 5)
- POLR1F (RNA polymerase I subunit F)
- PRUNE2 (prune homolog 2 with BCH domain)
- ZCCHC14 (zinc finger CCHC-type containing 14)
- POM121L9P (POM121 transmembrane nucleoporin like 9, pseudogene)
- HDAC7 (histone deacetylase 7)
- FGFR1 (fibroblast growth factor receptor 1)
- IL12RB2 (interleukin 12 receptor subunit beta 2)
- COL1A1 (collagen type I alpha 1 chain)
- ZSWIM1 (zinc finger SWIM-type containing 1)
- CAPN2 (calpain 2)
- BTN3A3 (butyrophilin subfamily 3 member A3)
- APOC1 (apolipoprotein C1)
- MEG3 (maternally expressed 3)
- CYP2A6 (cytochrome P450 family 2 subfamily A member 6)
- HFE (homeostatic iron regulator)
- NXF2 (nuclear RNA export factor 2)
- WNT16 (Wnt family member 16)
- LYST (lysosomal trafficking regulator)
- SVIL (supervillin)
- LCAT (lecithin-cholesterol acyltransferase)
- PTPRCAP (protein tyrosine phosphatase receptor type C associated protein)
- DLC1 (DLC1 Rho GTPase activating protein)
- KCNH2 (potassium voltage-gated channel subfamily H member 2)
- VN1R1 (vomeronasal 1 receptor 1)
- LEF1 (lymphoid enhancer binding factor 1)
- PRRG4 (proline rich and Gla domain 4)
- SCGB2A2 (secretoglobin family 2A member 2)
- FHL1 (four and a half LIM domains 1)
- HUS1 (HUS1 checkpoint clamp component)
- ABI2 (abl interactor 2)
- TFAP4 (transcription factor AP-4)
- MED25 (mediator complex subunit 25)
- DNASE1L2 (deoxyribonuclease 1 like 2)
- SPRY4 (sprouty RTK signaling antagonist 4)
- MBNL2 (muscleblind like splicing regulator 2)
- NR2F1 (nuclear receptor subfamily 2 group F member 1)
- PLEKHF1 (pleckstrin homology and FYVE domain containing 1)
- KIR2DS1 (killer cell immunoglobulin like receptor, two Ig domains and short cytoplasmic tail 1)
- AP2A2 (adaptor related protein complex 2 subunit alpha 2)
- CHD5 (chromodomain helicase DNA binding protein 5)
- CACNB1 (calcium voltage-gated channel auxiliary subunit beta 1)

Decreased expression (97):
ACADSB, AP1S1, APOD, APOLD1, ARHGEF1, ARHGEF17, BTF3P12, C1QTNF3, CCDC85C, CCDC9, CD80, CDC42EP1, CDK3, CEL, CLDN1, CLN6, CNR2, CRY2, DDX54, DNAJA4, DNAJC28, DNM3, DRC9, DSPP, DTX2,
EAF2, EGFL7, ENTPD7, FKBPL, GABRB2, GAMT, GCNT2, GLRA1, GPR143, GTF2A1, H2BC11, H3C6, HOXC8, IRF1, IRF2BP1, KCNMB4, KCTD7, KIAA0319L, KIF13A, KLF2, KLF7, KLHL28, LIG4, LMO2, LOC202181,
LRP2, MAFB, METTL16, MVP, NHERF2, NKX3-2, NOL10, OAS3, OLFML2A, OSGIN1, PAIP2B, PCOTH, PHEX, PODNL1, PODXL2, POLH, POLL, PROS1, RAB3D, RAB5B, RASSF8, RNF19A, SEC14L2, SERPINF1, SETD1A,
SH2D4A, SLC12A8, SLC44A1, SLC66A1, STAB2, STARD3, SYNC, THRAP3, TLN1, TRIM21, TSPAN1, UBQLN4, UGGT2, USB1, VEGFB, VIM, WDR33, XRCC2, XYLT2, ZBTB48, ZIC3, ZNF394

Gene list: triamcinolone-2241
